# metitepine-1616

Organism: Homo sapiens
Source: Harmonizome dataset CMAP Signatures of Differentially Expressed Genes for Small Molecules
Set type: small molecule perturbation
Association: gene-small molecule associations by differential expression of gene following small molecule perturbation
Measurement: gene expression by microarray

Increased expression (100):
ABCA11P, AKIP1, ALAD, AMBRA1, ARMCX3, ATXN2, BMAL1, BPNT2, BSDC1, CALM1, CASD1, CCHCR1, CCL20, CCNG2, CCNT2, CD300A, CD5, CHD1L, CHRNA10, CLEC7A, CLIP1, CNPY3, CYLD, DMAC2, DNAJB9,
DXO, EDC4, ELMO2, EML2, ENPP2, ETV1, ETV5, EVL, F8, FH, GSK3A, GSTM4, HGF, HMGCR, HNRNPU, HTATIP2, IRAG2, ITGA10, KRABD4, LDLR, LDLRAP1, LSS, LY96, MAP1LC3B, MBNL2,
MBTD1, MICALL1, MOCS2, MTFR1, MTRF1L, MYL10, NDST1, NEU1, NPRL3, NR3C1, NRIP1, NUDT13, OPRPN, PAPOLA, PCIF1, PDE3B, PGM3, PPP1R10, RAB28, RAB33B, RALB, RBMS3, RNF144A, RNF19B, SAMD9,
SGK1, SLA, SLC30A1, SNRK, SOCS3, SPATS2, SPG7, STAM2, TAF12, TCF3, TCF7L2, TM7SF2, TMED2, TMEM156, TRMT61A, TSC22D1, TSC22D3, UBE2D1, USP34, VILL, WDR48, WWP1, XAF1, YIPF1, ZNRD2

Decreased expression (100):
A1CF ACP2 ADAT1 AHR ANTKMT ARFGAP1 ARHGAP10 ASB13 ATAD2B ATAD3A B4GALT2 BAP1 BCL2L14 BEX1 C11orf68 CARD9 CBR1 CCNT1 CD302 CDKN2AIP CHRNA6 CHRNB2 COA4 CST3 CSTF3
CTNNAL1 EGLN2 ERO1A FAM168B FBXO5 GBF1 GEMIN6 GINS2 GNA15 GPD1L GTF3C4 GTPBP3 HIRA IL1B IL4R KCTD15 LOC642236 LTBR MAFB MARCKSL1 MATK MCMBP METTL1 MFSD11 MMACHC
MPV17 MRPL2 MS4A6A NFS1 NOC2L NOC4L NPM3 NUDT1 ORC2 PARPBP PES1 PIK3R5 PLGRKT PNRC1 POLDIP2 POP1 PRDM13 PTGER2 PTGES2 PTTG3P PUDP RAB20 RBM15B RHOC RMDN3
SDHAF3 SEMA4A SH2D3C SLC39A4 SRBD1 SRRD STEAP3 TARS2 TCTN2 TEX264 TFB2M TMBIM4 TMEM131L TPCN1 TRMT2B TRPV2 TSEN2 TSLIG2 TTC27 TTI1 UNG URM1 ZNF629 ZNF8 ZNF85
